Hs Lesional Nonlesional Skin GSE155176 2
Homo sapiens, Enrichr library RNAseq Automatic GEO Signatures Human

Study: GSE155176
Set type: genes differentially expressed between conditions of a GEO RNA-seq study

Up-regulated or higher (250):
ABCC1, ACE2, ACKR2, ACP5, ADAM23, ADGRF1, AFAP1L2, AGAP2, AHCY, AKR1B10, ANAPC7, APOBEC3C, APOL1, APOL6, ARHGEF16, ARSF, ATP10B, AUNIP, BCL3, BDKRB2, BLNK, C1R, CACHD1, CALM1, CAPNS1,
CARHSP1, CASP10, CASP4, CBX2, CCR2, CCR5, CCT3, CD24, CD274, CD47, CDC25B, CDH3, CFB, CHI3L2, CISH, CKAP4, CLCA2, CLEC7A, CNDP2, CRABP2, CSF1, CSTB, CTSB, CTSC, CXCR6,
CYP7B1, DFFA, DNASE1L3, DOK3, DPAGT1, DPP4, DSG3, DTX3L, EHBP1L1, EHF, EIF2B2, ENAH, ENO1, EPHB2, FABP5, FABP5P7, FAM110C, FBXO10, FBXO6, FCMR, FERRY3, FGD3, FHL3, FLOT2, FOXP3,
FUT2, GALE, GALNT10, GALNT6, GAPDH, GBP1, GBP1P1, GBP2, GBP3, GBP6, GCNT4, GJB2, GJB6, GM2A, GMPPB, GPR15LG, GPR68, GPT2, GYS1, HDAC1, HEPHL1, HERC6, IDH2, IFI16, IFI27,
IFI44, IFITM1, IFITM3, IGHG1, IGHGP, IGHV3-23, IGHV3-7, IGKC, IGKV1-5, IGKV1-9, IGKV3-11, IGKV3-15, IGKV3-20, IGKV4-1, IGLL5, IGLV1-40, IKBKE, IL12RB2, IL13RA1, IL4R, INA, IRF9, KCNK10, KCTD21, KLHDC7B,
KLK13, KPNB1, KRABD3, KRT16, KRT16P4, KRT6A, KRT6C, LCK, LGALS3BP, LGALS9B, LGALS9C, LIMK1, LPCAT1, LYN, MAP4K4, MCUB, MFHAS1, MLKL, MORN1, MPHOSPH6, MPZL1, MPZL2, MSN, MTCL1, MX1,
NAV1, NETO2, NLRX1, NMI, NONOP2, OAS1, OAS2, OAS3, OASL, P2RY2, PARP12, PARP14, PARP9, PCP4L1, PGAM1, PI3, PLA2G4D, PLA2G4E, PLAU, PLBD1, PLD2, PLEKHO2, PMM2, POLR3G, PPM1F,
PRKCQ, PRSS22, PYGL, RAB31, RALB, RCC1, RDH16, RELL2, RIPOR3, RNASEH1, RPS6KA4, RRM2, RUVBL1, S100A11, S100A7, S100A7A, S100A8, S100A9, SACK1A, SBNO2, SCO2, SEL1L3, SEMA4B, SERPINB3, SERPINB4,
SHFL, SHMT2, SLAMF7, SLC22A3, SLC35D4, SLC36A1, SLC38A7, SORCS2, SP110, SP140L, SPRR1A, SPRR1B, SPRR2A, SPRR2B, SPRR2D, SPTLC2, ST6GALNAC1, STAT1, STAT2, STAT3, STON2, TANGO6, TAP2, TCAF2, TEX101,
TICRR, TLR7, TMEM45B, TMPRSS4, TNFSF10, TNFSF14, TPBG, TPI1, TPST2, TRIB2, TRIM11, TRIM17, TRIM22, TRIM69, TSFM, TTC39A, TYMP, UBE2L6, USP35, VPS35L, VSNL1, VWA1, WDR77, XAF1, ZNF780A

Down-regulated or lower (250):
AACS, ABCA3, ABCC3, ABHD11, ABTB2, AC006262.11, AC079753.5, ACACB, ACADL, ACAT1, ACP4, ACVR2A, ADGRB1, AGBL4, AGR3, AIF1L, ALCAM, ANGPTL5, ANKFN1, ANKH, ANKRD2, ANKRD33B, APOD, ARHGEF10, ARHGEF26,
ATP13A5, ATP2B2, ATP6V1B1, BCAP29, BCL2, BEST2, BEST4, BEX4, BMP2, BTBD16, BTC, C14orf132, C1orf105, C2CD2, C5orf46, C9orf152, CA13, CA3, CAB39L, CACNA2D2, CACNB1, CAPZA3, CATSPERG, CCND1, CDH12,
CDH4, CERS6, CFAP57, CFAP90, CGNL1, CHAD, CHPT1, CHRM1, CHRM4, CLDN1, CLDN23, CLDN3, CLDN8, CLXN, CMYA5, CNGA1, CNTN2, COBL, COQ8A, CRACDL, CRY2, CYP2W1, DBX2, DCST2, DDAH1,
ECRG4, EDA, EDIL3, EEF2K, EFNA5, EFNB3, ELFN2, ENPP5, ENTREP1, EPB41L4B, EPCAM, EPHB1, FAM117A, FAM13A, FAM153A, FAM153B, FAM221A, FGFRL1, FHL1, FHOD3, FXYD6, FZD8, GABARAPL1, GAN, GGT7,
GJB4, GLUD1, GMNN, GPC2, GPC3, GRAMD2B, GSTM2, HAUS7, HMCN2, HSD11B1, HUNK, ID4, IFT122, IL34, IL37, INPP5A, INSYN1, IQCN, ITPKB, JADE1, KCNMB4, KCTD17, KIAA1671, KLK1, KLRF2,
KRT77, LCE5A, LIPH, LONRF1, MAGI1, MCF2L, MCU, MFSD2A, MICU1, MINDY3, MPIG6B, MPPED1, MSH5-SAPCD1, MYBPC1, MYEOV, NEUROD2, NFIB, NPTX1, NPY5R, NSMCE4A, NTM, NUDT11, ODAD1, OTUD1, P4HTM,
PACRG, PAFAH2, PAK3, PAMR1, PDK4, PDZD4, PELI2, PER1, PGRMC2, PHYHD1, PHYHIP, PKIB, PLAC1, PLEKHA6, PLEKHG5, PLLP, PLXNA4, PNPLA7, POU6F1, PPARGC1A, PPP2R2B, PRKN, PTPN21, RAB3B, RABL2A,
RAI14, RERGL, RETREG1, RGMB, RHOB, RORC, RP11-98L5.5, RPL23AP82, RRAGB, RRP7BP, RSPH1, RTN4, SAPCD1, SARM1, SCCPDH, SCD5, SDC4, SGPL1, SHROOM3, SLC22A17, SLC29A1, SLC60A1, SLC9A2, SLCO3A1, SMAD4,
SMIM10L2A, SNCA, SNCG, SNTB1, SPAG1, SPAG16, SPATA18, SPINK1, STUM, SUSD2, SVIP, SYNE1, SYT8, TAC1, TBATA, TBC1D24, TCEAL1, TEF, TLE1, TMEM132B, TMEM164, TMEM178A, TMEM255A, TMPRSS5, TMPRSS6,
TNNC1, TNNI2, TNNT2, TOGARAM2, TSC22D1, TSC22D3, TSPAN8, TSPYL2, UBXN10, UGT3A2, UPK1B, USP30, USP54, VIL1, VSIG8, WFS1, WIF1, WNK2, XG, YBX2, ZDHHC9, ZNF256, ZNF277, ZNF704, ZNF711
